# GSE220520_3_v_0_ethanol_mouse

Organism: Mus musculus (genes given as human orthologs)
Source: Harmonizome dataset RummaGEO Drug Perturbation Signatures
Set type: drug perturbation
Association: gene-drug perturbation associations by differential expression of gene following drug perturbation
Measurement: gene expression by RNA-seq

wild type pair fed replicate liver strain c57bl/6 sex male vs fat1+/ etoh lps + rvd1 replicate liver strain c57bl/6 sex male (RummaGEO, )

Increased expression (347):
RCOR1, LPAR1, NFIA, CD9, CD28, RNF149, PDIA4, TPM4, SLC35F6, CD300LF, PTRH1, KIRREL1, SNX10, KCTD17, TMEM82, FLOT1, HOXA4, CD302, PGS1, TMEM62, SLC25A12, NUS1, MSRB3, GNL2, AREL1,
TMEM125, ITGA7, PLAC8, TAGLN2, UNG, RRP12, MAP7D1, DNAJC12, FBXO4, SFTPD, PKM, NMT1, CERKL, MARCO, VAMP5, SEC13, TMED7, SPNS1, CD33, SCARA5, FBXW9, DDX28, C14orf119, SPPL2A, CCDC125,
NLRP12, VPS26C, CYB561, SPCS2, PSMD13, SSBP4, CEBPD, FAM135A, TIMM10B, ISYNA1, IQCK, TBPL1, SLC11A2, SLAMF9, PRPF38A, MEGF8, MAD2L2, STT3B, TNIP1, QSOX1, GATA6, VMP1, RCAN2, CREB3L1, PRG4,
TNFRSF12A, SCN5A, CCDC120, CSTB, ZNF513, ICAM1, INTS6, NFKBIA, FGB, CLCF1, LDHD, MYO16, CLDN14, NUDT18, SDSL, GFRA1, ABCA7, ARF4, MT3, TTPAL, FGR, EDC4, MPHOSPH6, IL1R1, OSMR,
GPKOW, TNFAIP3, MTNR1B, SDF2L1, PDSS1, SLC35B1, FKBP10, PSTPIP1, MVP, PRKAA1, SEC61G, HPX, MCAM, MAP3K14, TRMU, MGAT5, RADX, KCNT2, QSOX2, SARM1, RGS14, SLC12A4, FNDC3B, RHBDF2, MANF,
UNC119, PLD1, LRFN3, MRAP, FGG, IL10, LRG1, TUBB4B, SYT12, ALDH3B1, CALR, AEN, BBS9, ACOX2, NKX3-1, TAB2, COL4A1, FCF1, MTHFR, USP35, HESX1, DNAJB11, MYD88, ZSCAN22, ACP3,
TMPRSS15, NEU3, TMED5, PHF20L1, BCO1, PIK3C2A, PGM1, POU6F1, KLHL2, MED24, FCER1G, LITAF, RPN1, EDNRA, MTHFD1L, DESI2, GRINA, STX6, TFDP1, HP, TREM1, ARF6, PALM2AKAP2, MARK2, UBE2S,
COL4A2, DPH5, S100A11, NOL12, IP6K3, SLC45A1, CREB3L3, ERP27, CXCL9, CIDEC, B3GALT1, MIGA1, GADD45G, SPON1, CRELD2, PLAT, ABCF2, ORM1, FTSJ3, TAOK2, DOT1L, FCAMR, MS4A8, UPF2, RCAN1,
NFKBIZ, ZNF598, TAF9, TMEM120A, PAWR, BMPER, FBXO28, TAF2, DDIT4, ADRB2, APCS, MDM2, PDGFRA, VHL, CALU, NSRP1, TMEM87B, N4BP1, BTG3, SSR2, GAS2L1, NCF4, ITGA5, GDE1, FGL1,
TM4SF19, CCL5, FABP4, TBL2, KLHDC10, CERK, IRF7, SETD1A, OCSTAMP, CRYBB3, ITIH3, GRN, ANKRD2, SRGN, RABEPK, FAM187B, TPD52, TIMP1, ADPRH, NAA25, DPY19L1, VASP, DDIT3, TPM1, RAB34,
STEAP1, TTC1, REEP5, GPAT3, EZR, FXYD5, EIF4E, STRBP, GPR107, ATP2A2, NGDN, SACK1A, MBD6, MAN2A1, ANKRD27, ITGB3, SLC37A1, XPNPEP1, CD63, IFITM5, MMP14, CPB2, TSSC4, RDH13, CAPN8,
SMIM3, DNAJC3, SH3PXD2B, WFDC2, HSP90AA1, RBM3, AFDN, SLC39A14, RNF19A, MAPK13, ITIH4, MAP4K4, COQ8B, ENPP4, ATG16L2, DNAH12, C21orf91, LAMA5, PBXIP1, DLGAP2, FGA, TIMP4, BIRC2, TMED4, CASKIN2,
GPX3, PRCP, SLC75A1, TMED9, IL18BP, RAC2, VILL, RHBDF1, POLR1E, SLC52A2, TSEN54, ITGAM, TLNRD1, SLC6A8, SCAMP5, NEDD9, ALKBH6, KRAS, SF3B3, KBTBD8, TACC2, IKBKE, LCN2, STXBP3, MRTFA,
ELF3, PLA2G7, CTSL, TOR3A, INSC, LTV1, ATP6V1D, SPECC1, SYNPO, GALNT2, PRSS16, DPEP2, BMAL1, SLC41A2, ETFBKMT, BAZ1A, NOL4L, THBD, OR10J5, IGDCC4, PBDC1, NRG4

Decreased expression (400):
DENND2A, PON1, SMIM10L1, RNF186, PTER, ACADSB, DYM, NIT2, PKP4, FGGY, ANGPTL6, CCT4, ABCD2, SH3BP5L, FDX1, GSTT1, PARD3, METTL27, KCNA2, TMEM106C, PCBD1, TPK1, TAOK3, ATL3, TMEM220,
CMTM8, ACCS, GGCT, ASTN2, UBE2R2, DARS1, TMEM50A, IDH3B, CDH2, FADS1, BCO2, CHRNE, TLCD1, MIP, GCSAM, NACC2, AFM, DHRS3, ADI1, PTMS, COPG2, PCYT2, UGP2, FBXO7, MADD,
DPP4, PCYOX1, DSG2, SGPP2, ST13, RNF167, MIEN1, CYB5R3, CS, GPRC5C, CFAP20, ALB, GNPAT, CASP9, SLC6A6, MTX3, ILK, NRN1, MAP2K3, PM20D2, MBOAT7, GID4, GLUD1, TXNRD2, KIFAP3,
SNED1, RBP1, SLC25A21, CADM3, C2orf68, TCEA3, MROH7, EPM2A, ARL6IP1, BRI3, FAM185A, GPR12, AIFM3, TOM1L2, FADS3, FAM219B, MAOB, SPATA6L, PITPNC1, ABCB11, MTSS2, C2CD2, KDSR, SLC17A4, GLUL,
EIF4EBP2, RARRES1, TBC1D17, PROC, ACAD9, LTBP4, DCHS1, CD300LG, NES, RAB5B, SERPINA6, ROPN1L, ARRDC3, COLEC11, DAPK2, PXDC1, RETREG2, SPTLC1, UMAD1, IFT172, SUGCT, GSTO1, SLC38A4, SESN1, PRDX5,
CYP4V2, ALDH5A1, ADGRV1, NCMAP, XYLB, HSD3B7, NONO, PLA2R1, PEX7, NQO1, KCNK10, PKLR, APOE, NSMCE4A, HDAC6, PRDX4, TSPAN15, FAAP100, FECH, DEPTOR, ISLR, VSIG4, RNF141, ACSM5, SEPSECS,
GCSH, RXFP3, LAMC1, BKGD, GM2A, LRIT2, NDFIP1, DALRD3, GINS4, NADK2, CLDN12, ABCB6, SH3GLB2, AADAC, PCSK6, CA3, ITM2B, SLC66A2, GCKR, SYNE1, TTR, PPP1R37, COMT, AUH, NFIB,
COL4A3, ERLIN2, RDX, DGAT2, SC5D, ACP6, SAR1B, SVIL, NRXN1, VEGFA, ECE1, FARP2, RGS16, ABHD14B, TRIM21, SFT2D2, RGN, CCND1, ACAD10, SEPTIN4, WFDC1, PCCB, TKT, AAGAB, PTTG1IP,
PPM1B, N4BP2L1, DIS3L, MME, CA8, INMT, MPPED1, PAPSS2, RNF5, RNPEPL1, GPLD1, XKR8, IPO8, TPRKB, IL1RAP, NUDT13, LIPA, PDCD4, SLC19A2, CLCN4, COL14A1, NUCB1, ATG3, EIF4B, TNFSF10,
PARP6, IZUMO4, RELN, ALDH9A1, C8G, BRD7, VPS9D1, DBP, ASPSCR1, CYP7B1, TK1, RHBDD3, UGT3A1, PRELP, MTHFS, OTC, COASY, RAB14, TDP2, PGRMC1, CD5L, PPP2R5D, SETD4, LRIT1, PTPRF,
ALDH2, ABTB1, ISOC1, NTN4, L2HGDH, MAPK1, SNAP29, TMBIM6, THRB, GHRL, TBC1D9B, ROBO2, C6, SKP1, MIPEP, CDADC1, HARS2, MGAT4B, LMTK1, CD1D, VAPB, CTDSP1, ZNF385C, CD82, PIERCE2,
DYNLL2, ORMDL1, NR1D1, RDH10, ADAMTS13, SLC67A1, PRKG1, APLP2, SLC16A2, PTGS1, SMC1A, ASGR2, ITGA8, SERPINF1, RMDN2, ART4, GCLM, SRGAP3, CYP27A1, ATP23, CDS2, HHAT, TAGLN, CERT1, HAUS4,
COL18A1, PRLR, HGFAC, KLHL13, SLC1A2, SAP18, MAN1A1, PM20D1, GAMT, KANK2, CA1, FAAH, CCL27, PTGR3, SETDB1, MLXIPL, RBM24, DDAH1, SS18L1, CWF19L1, PLSCR4, KCTD2, KIAA0319, SLC22A23, NAGK,
BGN, SCRN3, APOA2, RMDN3, EPOR, ELOVL5, ARSB, ARHGEF9, MAN2B1, PTH1R, NFIX, AMDHD2, HEXB, CLDN5, LIPC, STBD1, TENT5C, ABCG8, SERF1B, IDS, MACROD1, CMTM6, HRG, PLPP3, PTK6,
CNPPD1, SLC16A11, TIMCC, LPCAT3, ANAPC2, CEP250, NAA35, CRYZ, DHRS7, LZTR1, AZIN1, ZNF385B, STAU1, C10orf143, PIGR, CASP7, NARS2, TRHDE, NQO2, PHLPP1, HSD17B6, IFIH1, TXNL4B, STAT5B, HCFC1R1,
MGST3, KAT2B, SLC16A12, CIMIP3, GBE1, CYB5B, ROBO3, MARCHF8, RETREG3, GYS2, PITPNM2, RDM1, GABARAPL1, ECHDC3, PPID, PRPSAP2, GCH1, AK2, IGFALS, SGMS2, CYB5A, PYGL, ACO1, DELE1, COLEC10

Study: GSE220520
Link: https://rummageo.com/term-search?q=GSE220520
